Gene list: Methylprednisolone succinate_RPMI-7951
Species: Homo sapiens
Database: Harmonizome dataset Tahoe Therapeutics Tahoe 100M Perturbation Atlas
Description: Methylprednisolone succinate perturbation in RPMI-7951 cell line (Tahoe Therapeutics)
Set type: drug perturbation
Association: gene-drug perturbation associations by differential expression of gene following drug perturbation
Measurement: gene expression by RNA-seq

Increased expression (100):
FN1 HNRNPA2B1 MYH9 ITGB1 PGK1 DSCAM FAM20C RBM39 FNDC3B SPTBN1 UBR5 AFAP1 DCBLD2 NPAS2 YEATS2 KDM3A ZNF292 HSP90AB1 CENPF AHNAK ANKRD11 WWTR1 OGA PTPN14 NRIP1
FMNL2 SOD2 HNRNPU SMAD3 PSD3 NAV2 SUPT5H UBR4 AKAP13 TGM2 DDX3X RLIM EYA1 FLNB ICAM1 ASPH GBE1 XPO1 HIF1A PTK2 AFDN SMC4 COPA CANX SEC31A
ANLN ZNF148 NCKAP1 TP53BP1 NAMPT ACTN4 APP GSK3B YWHAQ CENPE PLEC ESYT2 LCORL CEP250 ARFGEF1 ASPM EEF1A1 FXR1 CALU MINDY2 TBL1XR1 DNAJC5 HOOK2 WSB1 ELL2
HUWE1 BIRC6 KDM6A PHC2 ZNF654 COL7A1 UBA6 AKAP9 YWHAZ TRA2B NCAM1 ZFAND3 MLPH FNDC3A KIAA1328 GNPDA1 PRKCSH ADAM17 CNOT1 SNAP25 PJA2 PPFIA4 CD109 ZNF638 ARHGAP5

Decreased expression (100):
- VIM (vimentin)
- FTL (ferritin light chain)
- TMSB10 (thymosin beta 10)
- B2M (beta-2-microglobulin)
- HLA-B (major histocompatibility complex, class I, B)
- COL1A1 (collagen type I alpha 1 chain)
- COL1A2 (collagen type I alpha 2 chain)
- SPARC (secreted protein acidic and cysteine rich)
- GAPDH (glyceraldehyde-3-phosphate dehydrogenase)
- SERPINE1 (serpin family E member 1)
- STC1 (stanniocalcin 1)
- INHBA (inhibin subunit beta A)
- CDH13 (cadherin 13)
- IL1B (interleukin 1 beta)
- ZFP36L1 (ZFP36 like 1 zinc finger CCCH-type)
- TIMP1 (TIMP metallopeptidase inhibitor 1)
- IGFBP3 (insulin like growth factor binding protein 3)
- IFI6 (interferon alpha inducible protein 6)
- PDIA3 (protein disulfide isomerase family A member 3)
- EML5 (EMAP like 5)
- RAB7A (RAB7A, member RAS oncogene family)
- IER3 (immediate early response 3)
- COL6A1 (collagen type VI alpha 1 chain)
- TGFBI (transforming growth factor beta induced)
- POTEF (POTE ankyrin domain family member F)
- SP100 (SP100 nuclear body protein)
- TMEM158 (transmembrane protein 158)
- NAV1 (neuron navigator 1)
- IFIH1 (interferon induced with helicase C domain 1)
- CXCL8 (C-X-C motif chemokine ligand 8)
- COL6A2 (collagen type VI alpha 2 chain)
- ARL4C (ARF like GTPase 4C)
- EXT1 (exostosin glycosyltransferase 1)
- MARCKS (myristoylated alanine rich protein kinase C substrate)
- YWHAB (tyrosine 3-monooxygenase/tryptophan 5-monooxygenase activation protein beta)
- APCDD1L (APC down-regulated 1 like)
- EGR1 (early growth response 1)
- EIF2AK2 (eukaryotic translation initiation factor 2 alpha kinase 2)
- TIMP3 (TIMP metallopeptidase inhibitor 3)
- RPS19 (ribosomal protein S19)
- MT2A (metallothionein 2A)
- IFITM3 (interferon induced transmembrane protein 3)
- RPL35A (ribosomal protein L35a)
- MAGI2 (membrane associated guanylate kinase, WW and PDZ domain containing 2)
- PITPNC1 (phosphatidylinositol transfer protein cytoplasmic 1)
- S100A6 (S100 calcium binding protein A6)
- PFN1 (profilin 1)
- RPS6 (ribosomal protein S6)
- TFPI2 (tissue factor pathway inhibitor 2)
- LRRFIP1 (LRR binding FLII interacting protein 1)
- ADM (adrenomedullin)
- C1R (complement C1r)
- RRBP1 (ribosome binding protein 1)
- HLA-A (major histocompatibility complex, class I, A)
- RPLP2 (ribosomal protein lateral stalk subunit P2)
- POU2F2 (POU class 2 homeobox 2)
- RPS21 (ribosomal protein S21)
- RPLP1 (ribosomal protein lateral stalk subunit P1)
- NRP1 (neuropilin 1)
- RPL28 (ribosomal protein L28)
- FHIT (fragile histidine triad diadenosine triphosphatase)
- RSAD2 (radical S-adenosyl methionine domain containing 2)
- S100A9 (S100 calcium binding protein A9)
- NDRG1 (N-myc downstream regulated 1)
- LGALS3 (galectin 3)
- ITPR1 (inositol 1,4,5-trisphosphate receptor type 1)
- LGALS1 (galectin 1)
- PHLDA1 (pleckstrin homology like domain family A member 1)
- SERF2 (small EDRK-rich factor 2)
- RPL32 (ribosomal protein L32)
- EIF5B (eukaryotic translation initiation factor 5B)
- IFI16 (interferon gamma inducible protein 16)
- GLIS3 (GLIS family zinc finger 3)
- PTPRG (protein tyrosine phosphatase receptor type G)
- ZC3HAV1 (zinc finger CCCH-type containing, antiviral 1)
- FRMD4A (FERM domain containing 4A)
- ARMC9 (armadillo repeat containing 9)
- SPOCK1 (SPARC (osteonectin), cwcv and kazal like domains proteoglycan 1)
- RPS17 (ribosomal protein S17)
- TPT1 (tumor protein, translationally-controlled 1)
- ADAMTS6 (ADAM metallopeptidase with thrombospondin type 1 motif 6)
- P4HA1 (prolyl 4-hydroxylase subunit alpha 1)
- CST3 (cystatin C)
- S100A10 (S100 calcium binding protein A10)
- FOSL1 (FOS like 1, AP-1 transcription factor subunit)
- CCL2 (C-C motif chemokine ligand 2)
- RPS14 (ribosomal protein S14)
- SLC4A7 (solute carrier family 4 member 7)
- PNRC1 (proline rich nuclear receptor coactivator 1)
- CADM1 (cell adhesion molecule 1)
- ITGA11 (integrin subunit alpha 11)
- EIF4G3 (eukaryotic translation initiation factor 4 gamma 3)
- MFSD12 (major facilitator superfamily domain containing 12)
- TNS3 (tensin 3)
- RPL23 (ribosomal protein L23)
- RNASEH2A (ribonuclease H2 subunit A)
- RALY (RALY heterogeneous nuclear ribonucleoprotein)
- SH3BGRL3 (SH3 domain binding glutamate rich protein like 3)
- GNAS (GNAS complex locus)
- TGFB1 (transforming growth factor beta 1)
